Organism: Mus musculus
Source: Enrichr library SysMyo Muscle Gene Sets
Set type: genes differentially expressed in disease samples or models against controls
Resource: http://sys-myo.rhcloud.com/

Down-regulated or lower (108):
- 2010315B03Rik (RIKEN cDNA 2010315B03 gene)
- 4833420G17Rik (RIKEN cDNA 4833420G17 gene)
- Abcc8 (ATP-binding cassette, sub-family C member 8)
- Adi1 (acireductone dioxygenase 1)
- Alas2 (aminolevulinic acid synthase 2, erythroid)
- Aldh9a1 (aldehyde dehydrogenase 9, subfamily A1)
- Alpk3 (alpha-kinase 3)
- Appl2 (adaptor protein, phosphotyrosine interaction, PH domain and leucine zipper containing 2)
- Atp1a2 (ATPase, Na+/K+ transporting, alpha 2 polypeptide)
- Blvrb (biliverdin reductase B)
- Bnip3l (BCL2/adenovirus E1B interacting protein 3-like)
- Bpgm (2,3-bisphosphoglycerate mutase)
- C1qtnf12 (C1q and tumor necrosis factor related 12)
- Ca8 (carbonic anhydrase 8)
- Ccnd2 (cyclin D2)
- Ccndbp1 (cyclin D-type binding-protein 1)
- Cd24a (CD24a antigen)
- Cfap68 (cilia and flagella associated protein 68)
- Cnih4 (cornichon family AMPA receptor auxiliary protein 4)
- Cobll1 (Cobl-like 1)
- Corin (corin, serine peptidase)
- Creg1 (cellular repressor of E1A-stimulated genes 1)
- Crim1 (cysteine rich transmembrane BMP regulator 1)
- Cyfip2 (cytoplasmic FMR1 interacting protein 2)
- D2hgdh (D-2-hydroxyglutarate dehydrogenase)
- Dbp (D site albumin promoter binding protein)
- Dctn3 (dynactin 3)
- Dglucy (D-glutamate cyclase)
- Dsg2 (desmoglein 2)
- Dstn (destrin)
- Eef1akmt1 (EEF1A alpha lysine methyltransferase 1)
- Efhd2 (EF hand domain containing 2)
- Emilin2 (elastin microfibril interfacer 2)
- Hlf (HLF transcription factor, PAR bZIP family)
- Fam117a (family with sequence similarity 117, member A)
- Fbxo8 (F-box protein 8)
- Fgf2 (fibroblast growth factor 2)
- Fggy (FGGY carbohydrate kinase domain containing)
- Fmo1 (flavin containing monooxygenase 1)
- Fto (FTO alpha-ketoglutarate dependent dioxygenase)
- Gadd45gip1 (growth arrest and DNA-damage-inducible, gamma interacting protein 1)
- Ggcx (gamma-glutamyl carboxylase)
- Glul (glutamate-ammonia ligase)
- Gpx1 (glutathione peroxidase 1)
- Gtf3a (general transcription factor III A)
- H2-Aa (histocompatibility 2, class II antigen A, alpha)
- H2-Eb1 (histocompatibility 2, class II antigen E beta)
- H2az1 (H2A.Z variant histone 1)
- Hfe (homeostatic iron regulator)
- Hjurp (Holliday junction recognition protein)
- Ighg2c (immunoglobulin heavy constant gamma 2C)
- Iigp1 (interferon inducible GTPase 1)
- Il15 (interleukin 15)
- Isg20 (interferon-stimulated protein)
- Lgals1 (lectin, galactose binding, soluble 1)
- Lgr6 (leucine-rich repeat-containing G protein-coupled receptor 6)
- Lsm4 (LSM4 homolog, U6 small nuclear RNA and mRNA degradation associated)
- Mal (myelin and lymphocyte protein, T cell differentiation protein)
- Mndal (myeloid nuclear differentiation antigen like)
- Mrpl55 (mitochondrial ribosomal protein L55)
- Mzt1 (mitotic spindle organizing protein 1)
- Ndel1 (nudE neurodevelopment protein 1 like 1)
- Ndufa12 (NADH:ubiquinone oxidoreductase subunit A12)
- Nedd1 (neural precursor cell expressed, developmentally down-regulated gene 1)
- Nr1d2 (nuclear receptor subfamily 1, group D, member 2)
- Ntsr2 (neurotensin receptor 2)
- Nudt19 (nudix hydrolase 19)
- Nudt6 (nudix hydrolase 6)
- Nxpe4 (neurexophilin and PC-esterase domain family, member 4)
- Obscn (obscurin, cytoskeletal calmodulin and titin-interacting RhoGEF)
- Parp3 (poly (ADP-ribose) polymerase family, member 3)
- Pcp4l1 (Purkinje cell protein 4-like 1)
- Pdxdc1 (pyridoxal-dependent decarboxylase domain containing 1)
- Per1 (period circadian clock 1)
- Pkd2l2 (polycystic kidney disease 2-like 2)
- Plbd1 (phospholipase B domain containing 1)
- Plscr1 (phospholipid scramblase 1)
- Polr1a (polymerase (RNA) I polypeptide A)
- Prdx2 (peroxiredoxin 2)
- Psmb6 (proteasome (prosome, macropain) subunit, beta type 6)
- Pttg1 (pituitary tumor-transforming gene 1)
- Rbis (ribosomal biogenesis factor)
- Rgs2 (regulator of G-protein signaling 2)
- Zfp36 (zinc finger protein 36)
- Rps4l (ribosomal protein S4-like)
- Rsad2 (radical S-adenosyl methionine domain containing 2)
- Sc5d (sterol-C5-desaturase)
- Slc25a37 (solute carrier family 25, member 37)
- Slc38a1 (solute carrier family 38, member 1)
- Snca (synuclein, alpha)
- Snhg6 (small nucleolar RNA host gene 6)
- Xdh (xanthine dehydrogenase)
- Spdyaos (speedy/RINGO cell cycle regulator family member A, opposite strand)
- Spta1 (spectrin alpha, erythrocytic 1)
- Stk25 (serine/threonine kinase 25 (yeast))
- Tcap (titin-cap)
- Tent5c (terminal nucleotidyltransferase 5C)
- Tfpi (tissue factor pathway inhibitor)
- Tmem100 (transmembrane protein 100)
- Tnni3k (TNNI3 interacting kinase)
- Tob2 (transducer of ERBB2, 2)
- Trappc6a (trafficking protein particle complex 6A)
- Trim34a (tripartite motif-containing 34A)
- Tspan4 (tetraspanin 4)
- Ube2l6 (ubiquitin-conjugating enzyme E2L 6)
- Usp2 (ubiquitin specific peptidase 2)
- Zfp874a (zinc finger protein 874a)
- Zfp943 (zinc finger prtoein 943)

Gene list: MGS744 Murine age12wk heart DBA2J v C57BL6J GSE10744
Study: GSE10744
